Gene list: Myc knock-in mouse GSE39443 sample 1847
Species: Mus musculus
Database: Enrichr library Gene Perturbations from GEO
Study: GSE39443
Set type: genes differentially expressed after knockdown, knockout, mutation or overexpression of the named gene
Resource: http://www.ncbi.nlm.nih.gov/geo/

Up-regulated or higher (347):
1110038B12Rik, Aimp2, Alad, Aldoa, Alyref, Aprt, Atad3a, Atox1, Atp13a1, Atp1a1, Atp5f1b, Atp5f1c, Atp5mc2, Atp5mc3, Atp5mf, Atp5mg, Atp5mj, Atp5po, AU020206, Aurkaip1, B2m, Bag1, Banf1, Batf, BC003965,
Bcl2a1b, Bcl2a1d, Bhlhe40, Bola2, Bola3, Btf3, C1qbp, Ccdc86, Ccnd2, Cct3, Cct4, Cct6a, Cct8, Cd40, Cd83, Cdca7, Cdk5rap3, Cdv3, Cetn3, Cfp, Chchd1, Cops9, Cox5a, Cox6a1, Cox6b1,
Coxfa4, Cstb, Ctps1, Cyba, Dctpp1, Ddx11, Ddx21, Dpagt1, Dynll1, Ebi3, Ecsit, Eef1b2, Eef1d, Eef1g, Eif1, Eif3d, Eif3g, Eif3i, Eif3l, Eif4a1, Eif4a3, Eif4g1, Eif4h, Eif5a, Elob,
Eno1, Erh, Etf1, Exosc2, Exosc7, Farsb, Fcer2a, Fkbp4, Fzr1, G3bp1, Gar1, Gars1, Gart, Gfer, Gm10029, Gm12816, Gm6548, Gm6988, Got2, Gpx1, Grm6, Gspt1, Gtf2f2, Gtpbp4, H2ac11,
H2ac12, H2ac13, H2ac15, H2ac21, H2ac22, H2az1, H2bc11, H2bc9, Hat1, Hbb-bs, Hbb-bt, Hdgf, Heatr1, Hint1, Hirip3, Hjurp, Hnrnpab, Hnrnpc, Hsp90ab1, Hsp90b1, Hspa8, Hspa9, Hspd1, Hspe1, Hsph1,
Hypk, Icam1, Ifi30, Imp3, Il4i1, Impdh2, Ipo4, Irf4, Irgm1, Iscu, Klhdc2, Krtcap2, Lamp1, Ldha, Ly6d, Mak16, Mfsd2a, Mien1, Mif, Morf4l2, Mrpl12, Mrpl17, Mrpl23, Mrpl28, Mrpl36,
Mrpl38, Mrpl42, Mrps12, Mrps17, Mrps24, Mrps34, Mrps7, Mrto4, mt-Atp6, mt-Co2, mt-Cytb, mt-Nd1, Naa10, Naca, Ndufa10, Ndufa12, Ndufa7, Ndufa9, Ndufab1, Ndufaf4, Ndufb8, Ndufs6, Ndufs7, Ndufv2, Nedd8,
Nfkbid, Nhp2, Nme1, Nme2, Nmt1, Noc2l, Noc4l, Nop58, Npm1, Npm3, Npm3-ps1, Nudc, Nup205, Nup62, Nup85, Odc1, P4hb, Park7, Pdap1, Pfdn2, Pfn1, Pgls, Phb2, Phf5a, Plac8,
Pno1, Polr1e, Polr2f, Polr2j, Polr2l, Pomp, Pop5, Ppa1, Ppan, Ppia, Ppid, Pprc1, Prdx1, Prelid3b, Prmt1, Prpf19, Psma2, Psma4, Psma5, Psma7, Psmb1, Psmb2, Psmb3, Psmb4, Psmb6,
Psmd1, Psme1, Psme3, Ptpre, Lars1, Pum3, Rab26os, Ranbp1, Rangap1, Rangrf, Rcl1, Rpl10a, Rpl12, Rpl13a, Rpl18, Rpl23, Rpl24, Rpl26, Rpl27, Rpl27a, Rpl28, Rpl29, Rpl3, Rpl31, Rpl32,
Rpl34, Rpl35, Rpl36al, Rpl36a, Rpl37, Rpl38, Rpl39, Rpl41, Rpl7a, Rpl9, Rplp1, Rplp2, Rpn2, Rps10, Rps11, Rps12, Rps12-ps24, Rps13, Rps14, Rps15, Rps16, Rps19, Rps2, Rps21, Rps25, Rps26,
Rps27a, Rps27l, Rps29, Rps3, Rps4x, Rps5, Rps6, Rps7, Rps8, Rps9, Rrp12, Rrp15, Rrp1b, Rsl1d1, Sec61g, Selenoh, Sem1, Septin11, Serbp1, Sf3b5, Sfxn1, Sif1, Siva1, Slc25a5, Slpi,
Snapc4, Snhg12, Snrnp25, Snrpb, Snrpd1, Snrpd2, Snrpd3, Snrpf, Snx11, Srm, Srsf2, Srsf9, Ssr2, Ssr4, Ssrp1, Stip1, Strap, Sumo2, Taf10, Tagln2, Tbca, Tbrg4, Timm8a1, Timm8b, Tomm7,
Tpi1, Trap1, Trim28, Trir, Trmt61a, Tuba1b, Tubb4b, Tufm, Txnl4a, Ubap2, Ubl5, Uqcc2, Uqcr10, Uqcr11, Uqcrh, Ybx1, Zfas1, Zfp362, Znrd2, Zpr1, Zxda

Down-regulated or lower (253):
2010004M13Rik, 2310033F14Rik, 2610035D17Rik, A130010C12Rik, A130038J17Rik, Abca3, Abca7, Abi3, Acss1, Aicda, Aip, Akap13, Aldh2, Anxa2, Ap1b1, Apobec1, Apoe, Arel1, Arhgap17, Arhgap4, Arhgap45, Arhgef1, Arhgef3, Atg101, Atosa,
Atp2a3, Atp6ap1, BC017643, Bcl6, Bcl7a, Bicral, Blk, Blvrb, Btg1, Btk, Btla, C230075M21RIK, C2cd2l, Cacna1h, Calm3, Card11, Cd19, Cd2, Cd22, Cd37, Cd52, Cd72, Cd74, Cd79b, Cd81,
Cenps, Chrnb1, Chst3, Ciita, Commd4, Coro1a, Cotl1, Cpm, Csk, Csnk1g2, Csprs, Csrnp1, Csrp2, Ctse, Cxcr4, Cyp4f18, Cytip, D130062J21Rik, Ddx17, Dennd3, Dgkd, Dnajc7, Dnmt1, Dok3, Dusp2,
Eeig1, Eif3f, Eif4a2, Ell3, Erp29, Fam76b, Fcho1, Fchsd2, Fcmr, Fcrla, Fth1, Gga2, Ggnbp2, Glg1, Gm32819, Gmip, Gna13, Gnai2, Grk2, Gtpbp2, H2-Aa, H2-Ab1, H2-DMb1, H2-DMb2, H2-Eb1,
H2-Oa, H2-Ob, H2ac10, H2ac20, H2ac7, H2ax, Hba-a1, Hdac7, Herpud1, HIST1H2AP, Hmces, Hpf1, Hvcn1, Icam2, Id2, Ifi27, Ifi27l2a, Irag2, Irf2, Itpr3, Jakmip1, Jpt1, Klf2, Klhl6, Kmt2a,
Laptm5, Lbh, Lbr, Ldb1, Lmo2, Lmo4, Lpxn, Lrp10, Ly6e, Lypla2, Maf1, Man2b1, Map4k2, Mark2, Mbd4, Mcl1, Mif4gd, Mknk2, mt-Nd4, Mtch1, Mtf2, Mtmr14, Mxd4, Myl4, Mzb1,
Ndufa13, Cnp, Nrm, Nuak2, Nup210, Osbpl9, Pafah1b3, Phlda1, Pip4k2a, Plcg2, Pld4, Plekha2, Plekhg2, Pold1, Pon2, Pou2af1, Pou2f2, Ppp1r18, Prkacb, Prkcd, Prkd2, Prr13, Prr14, Prr33, Psmd4,
Ptp4a2, Ptpn6, Puf60, Rasa1, Rbm5, Rcsd1, Retreg1, Rgcc, Rgl2, Rn18s, Rnf6, Rnpepl1, Rnu6, Rpa1, Rsph1, Rubcn, S1pr2, Samd9l, Samhd1, Sash3, Scimp, Serinc3, Sesn1, Shisa5, Siglecg,
Sirt7, Rfc1, Slc38a2, Slc4a7, Lat2, Slc9a7, Slx4, Smagp, Smarcd2, Smim14, Snx2, Snx8, Sorl1, Srpk3, Srr, St6gal1, Stk4, Stk40, Stt3b, Stxbp2, Sugp2, Syvn1, Tap2, Tbc1d10c, Tlk1,
Tmbim6, Tmem184b, Tmem200b, Tmem234, Tmsb10, Tmsb4x, Tpd52, Tpm4, Trio, Trpv2, Txnip, Uba7, Ubb, Ubg, Uba52, Ublcp1, Unc93b1, Vpreb3, Was, Wbp1l, Wbp2, Xist, Yeats4, Ypel3, Zbtb20, Zcchc7,
Zeb1os1, Zfp36l1
